BRD-A25687296_EMETINE_HEPG2_6.0_h_10.0_um
Homo sapiens, Harmonizome dataset LINCS L1000 CMAP Signatures of Differentially Expressed Genes for Small Molecules

Set type: small molecule perturbation
Association: gene-small molecule associations by differential expression of gene following small molecule perturbation
Measurement: gene expression by L1000 assay

Increased expression (133):
- 1060P11.3
- ABCA1 (ATP binding cassette subfamily A member 1)
- AFG2B (AAA ATPase AFG2B)
- AKT3 (AKT serine/threonine kinase 3)
- ARHGEF40 (Rho guanine nucleotide exchange factor 40)
- ARID4B (AT-rich interaction domain 4B)
- BAMBI (BMP and activin membrane bound inhibitor)
- BCL3 (BCL3 transcription coactivator)
- BGN (biglycan)
- BHLHE40 (basic helix-loop-helix family member e40)
- BHLHE41 (basic helix-loop-helix family member e41)
- BIRC2 (baculoviral IAP repeat containing 2)
- BIRC3 (baculoviral IAP repeat containing 3)
- BPTF (bromodomain PHD finger transcription factor)
- CCL20 (C-C motif chemokine ligand 20)
- CCN1 (cellular communication network factor 1)
- CCNL1 (cyclin L1)
- CD24 (CD24 molecule)
- CD9 (CD9 molecule)
- CGRRF1 (cell growth regulator with ring finger domain 1)
- CHIC2 (cysteine rich hydrophobic domain 2)
- CLK4 (CDC like kinase 4)
- CLU (clusterin)
- COG4 (component of oligomeric golgi complex 4)
- CSF1 (colony stimulating factor 1)
- CSF2RB (colony stimulating factor 2 receptor subunit beta)
- CTSS (cathepsin S)
- CX3CL1 (C-X3-C motif chemokine ligand 1)
- CXCL2 (C-X-C motif chemokine ligand 2)
- CXCL3 (C-X-C motif chemokine ligand 3)
- CXCL8 (C-X-C motif chemokine ligand 8)
- CYLD (CYLD lysine 63 deubiquitinase)
- DACH1 (dachshund family transcription factor 1)
- DDIT3 (DNA damage inducible transcript 3)
- DDIT4 (DNA damage inducible transcript 4)
- DKK3 (dickkopf Wnt signaling pathway inhibitor 3)
- DUSP1 (dual specificity phosphatase 1)
- DUSP6 (dual specificity phosphatase 6)
- EFNA1 (ephrin A1)
- EGR1 (early growth response 1)
- FMR1 (fragile X messenger ribonucleoprotein 1)
- FOXO1 (forkhead box O1)
- FXYD3 (FXYD domain containing ion transport regulator 3)
- GADD45A (growth arrest and DNA damage inducible alpha)
- GADD45B (growth arrest and DNA damage inducible beta)
- GADD45G (growth arrest and DNA damage inducible gamma)
- GDPD5 (glycerophosphodiester phosphodiesterase domain containing 5)
- GSE1 (Gse1 coiled-coil protein)
- H4C3 (H4 clustered histone 3)
- HES1 (hes family bHLH transcription factor 1)
- HMGCS2 (3-hydroxy-3-methylglutaryl-CoA synthase 2)
- ICAM1 (intercellular adhesion molecule 1)
- IER3 (immediate early response 3)
- IGHMBP2 (immunoglobulin mu DNA binding protein 2)
- IKBKE (inhibitor of nuclear factor kappa B kinase subunit epsilon)
- IL32 (interleukin 32)
- INAVA (innate immunity activator)
- ING3 (inhibitor of growth family member 3)
- IRF1 (interferon regulatory factor 1)
- JMJD6 (jumonji domain containing 6, arginine demethylase and lysine hydroxylase)
- JUN (Jun proto-oncogene, AP-1 transcription factor subunit)
- JUNB (JunB proto-oncogene, AP-1 transcription factor subunit)
- KDM6A (lysine demethylase 6A)
- KLF10 (KLF transcription factor 10)
- KMO (kynurenine 3-monooxygenase)
- KRCC1 (lysine rich coiled-coil 1)
- KRT15 (keratin 15)
- KRT7 (keratin 7)
- KYNU (kynureninase)
- LRRC40 (leucine rich repeat containing 40)
- MAFF (MAF bZIP transcription factor F)
- MAP3K8 (mitogen-activated protein kinase kinase kinase 8)
- MARCKS (myristoylated alanine rich protein kinase C substrate)
- MED13 (mediator complex subunit 13)
- MTF2 (metal response element binding transcription factor 2)
- MTSS1 (MTSS I-BAR domain containing 1)
- MTUS1 (microtubule associated scaffold protein 1)
- MUC5B (mucin 5B, oligomeric mucus/gel-forming)
- NFATC3 (nuclear factor of activated T cells 3)
- NFE2L2 (NFE2 like bZIP transcription factor 2)
- NFKB1 (nuclear factor kappa B subunit 1)
- NFKB2 (nuclear factor kappa B subunit 2)
- NFKBIA (NFKB inhibitor alpha)
- NFKBIE (NFKB inhibitor epsilon)
- NINJ1 (ninjurin 1)
- NR4A2 (nuclear receptor subfamily 4 group A member 2)
- OPTN (optineurin)
- PDGFA (platelet derived growth factor subunit A)
- PDGFRL (platelet derived growth factor receptor like)
- PELI1 (pellino E3 ubiquitin protein ligase 1)
- PER2 (period circadian regulator 2)
- PFKFB3 (6-phosphofructo-2-kinase/fructose-2,6-biphosphatase 3)
- PHLDA1 (pleckstrin homology like domain family A member 1)
- PHLDA2 (pleckstrin homology like domain family A member 2)
- PIK3IP1 (phosphoinositide-3-kinase interacting protein 1)
- PLAU (plasminogen activator, urokinase)
- PLK2 (polo like kinase 2)
- PNMA2 (PNMA family member 2)
- POLG2 (DNA polymerase gamma 2, accessory subunit)
- PPP2R3C (protein phosphatase 2 regulatory subunit B''gamma)
- PTBP2 (polypyrimidine tract binding protein 2)
- RAP1GAP (RAP1 GTPase activating protein)
- RCOR3 (REST corepressor 3)
- RELB (RELB proto-oncogene, NF-kB subunit)
- RFTN1 (raftlin, lipid raft linker 1)
- RIOK3 (RIO kinase 3)
- RLF (RLF zinc finger)
- RSRC2 (arginine and serine rich coiled-coil 2)
- SERPINB9 (serpin family B member 9)
- SFRP1 (secreted frizzled related protein 1)
- SLC2A6 (solute carrier family 2 member 6)
- SOBP (sine oculis binding protein homolog)
- SRSF11 (serine and arginine rich splicing factor 11)
- STAP2 (signal transducing adaptor family member 2)
- SULF1 (sulfatase 1)
- SWAP70 (switching B cell complex subunit SWAP70)
- TCF7L2 (transcription factor 7 like 2)
- TF (transferrin)
- TKTL1 (transketolase like 1)
- TMEM176A (transmembrane protein 176A)
- TMEM176B (transmembrane protein 176B)
- TNFAIP2 (TNF alpha induced protein 2)
- TNFAIP3 (TNF alpha induced protein 3)
- TNIP1 (TNFAIP3 interacting protein 1)
- TRAF1 (TNF receptor associated factor 1)
- TXNL4B (thioredoxin like 4B)
- UPF3B (UPF3B regulator of nonsense mediated mRNA decay)
- UPP1 (uridine phosphorylase 1)
- XIST (X inactive specific transcript)
- YTHDC1 (YTH N6-methyladenosine RNA binding protein C1)
- ZCCHC8 (zinc finger CCHC-type containing 8)
- ZHX2 (zinc fingers and homeoboxes 2)
- ZMIZ1 (zinc finger MIZ-type containing 1)

Decreased expression (110):
ADGRA3 ADIRF AHCY ARL6IP1 B3GNT1 BLTP2 C6orf62 CALU CANX CCDC6 CCNG1 CD99 CEMIP2 CHI3L1 COL3A1 DAB2 DBN1 DDX3Y DKK1 DNAJB1 DNTT DPP4 EIF1AY EMP2 FBLN1
FHL1 FOLR1 GDE1 GLB1L2 GLUD1 GLUD2 GLUL GPC4 GPNMB GREM1 GRWD1 GUCY1A1 HBB HSP90AA1 HSPA1A HSPA6 HSPA8 HSPB8 HSPD1 IFI6 IFITM3 IMPA2 IMPDH2 ITGB1BP1 KDM5D
KIF20A LAMC1 LAPTM4B MAZ METTL9 MLEC MME MMP3 MNDA MTHFD2 NETO2 NME4 NMU NQO1 P4HA1 PGK1 PIR PLK1 PRDX4 PROM1 PSAT1 PTDSS1 PTGIS RAP2A RARRES1
RBPMS RCN1 RNASE1 RPS11 SAMM50 SCD SCG5 SDC2 SFN SLC1A1 SLC25A5 SLC4A7 SLC7A11 SPOCK1 STK24 STT3A SYBU TBC1D16 TFRC TGFBI TLCD3A TMEM97 TMSB15A TPD52L1 TPM4
TSPAN13 TTC3 TUBB TUBB6 TUSC3 TXNRD1 UBE2C UBE2S VAT1 VDAC1
